Organism: Homo sapiens
Source: Harmonizome dataset Tahoe Therapeutics Tahoe 100M Perturbation Atlas
Set type: drug perturbation
Association: gene-drug perturbation associations by differential expression of gene following drug perturbation
Measurement: gene expression by RNA-seq

Increased expression (100):
- B2M (beta-2-microglobulin)
- TPT1 (tumor protein, translationally-controlled 1)
- GAPDH (glyceraldehyde-3-phosphate dehydrogenase)
- PTMA (prothymosin alpha)
- HSP90B1 (heat shock protein 90 beta family member 1)
- ZMYND8 (zinc finger MYND-type containing 8)
- HLA-B (major histocompatibility complex, class I, B)
- RPS6 (ribosomal protein S6)
- LCN2 (lipocalin 2)
- TXNIP (thioredoxin interacting protein)
- PABPC1 (poly(A) binding protein cytoplasmic 1)
- EIF1 (eukaryotic translation initiation factor 1)
- FTL (ferritin light chain)
- ELF3 (E74 like ETS transcription factor 3)
- IFI6 (interferon alpha inducible protein 6)
- TMSB10 (thymosin beta 10)
- RPL35A (ribosomal protein L35a)
- RPLP1 (ribosomal protein lateral stalk subunit P1)
- RPS8 (ribosomal protein S8)
- RPL23 (ribosomal protein L23)
- RPL19 (ribosomal protein L19)
- PDIA3 (protein disulfide isomerase family A member 3)
- LYZ (lysozyme)
- RPL34 (ribosomal protein L34)
- GFPT1 (glutamine--fructose-6-phosphate transaminase 1)
- NDRG1 (N-myc downstream regulated 1)
- SRRM2 (serine/arginine repetitive matrix 2)
- HLA-A (major histocompatibility complex, class I, A)
- RPL11 (ribosomal protein L11)
- P4HB (prolyl 4-hydroxylase subunit beta)
- RPS19 (ribosomal protein S19)
- RPL26 (ribosomal protein L26)
- IFI27 (interferon alpha inducible protein 27)
- H1-0 (H1.0 linker histone)
- PRRC2C (proline rich coiled-coil 2C)
- UBR2 (ubiquitin protein ligase E3 component n-recognin 2)
- C6orf132 (chromosome 6 open reading frame 132)
- P4HA1 (prolyl 4-hydroxylase subunit alpha 1)
- RPL12 (ribosomal protein L12)
- RHOBTB3 (Rho related BTB domain containing 3)
- RNF149 (ring finger protein 149)
- DSTN (destrin, actin depolymerizing factor)
- RPL37 (ribosomal protein L37)
- RPL37A (ribosomal protein L37a)
- ACBD3 (acyl-CoA binding domain containing 3)
- ERC2 (ELKS/RAB6-interacting/CAST family member 2)
- FTH1 (ferritin heavy chain 1)
- RPS3 (ribosomal protein S3)
- RPS27 (ribosomal protein S27)
- CALR (calreticulin)
- RPS12 (ribosomal protein S12)
- RPS24 (ribosomal protein S24)
- AKAP9 (A-kinase anchoring protein 9)
- N4BP2L2 (NEDD4 binding protein 2 like 2)
- RPL31 (ribosomal protein L31)
- PGK1 (phosphoglycerate kinase 1)
- POTEF (POTE ankyrin domain family member F)
- PKM (pyruvate kinase M1/2)
- MT2A (metallothionein 2A)
- RPS13 (ribosomal protein S13)
- SREBF2 (sterol regulatory element binding transcription factor 2)
- PTBP3 (polypyrimidine tract binding protein 3)
- TSC22D1 (TSC22 domain family member 1)
- SERF2 (small EDRK-rich factor 2)
- LOC112694756 (uncharaterized LOC112694756)
- S100A9 (S100 calcium binding protein A9)
- RPS29 (ribosomal protein S29)
- TPI1 (triosephosphate isomerase 1)
- MPHOSPH8 (M-phase phosphoprotein 8)
- RPLP2 (ribosomal protein lateral stalk subunit P2)
- NUCKS1 (nuclear casein kinase and cyclin dependent kinase substrate 1)
- B4GALT5 (beta-1,4-galactosyltransferase 5)
- GOLGA4 (golgin A4)
- RPS23 (ribosomal protein S23)
- RPL36A (ribosomal protein L36a)
- SLC38A1 (solute carrier family 38 member 1)
- KRT19 (keratin 19)
- WDR45B (WD repeat domain 45B)
- CSTB (cystatin B)
- H3-3B (H3.3 histone B)
- UBC (ubiquitin C)
- RPS25 (ribosomal protein S25)
- AHI1 (Abelson helper integration site 1)
- RBCK1 (RANBP2-type and C3HC4-type zinc finger containing 1)
- PPDPF (pancreatic progenitor cell differentiation and proliferation factor)
- S100A6 (S100 calcium binding protein A6)
- IFITM3 (interferon induced transmembrane protein 3)
- RPL7A (ribosomal protein L7a)
- RPLP0 (ribosomal protein lateral stalk subunit P0)
- MTDH (metadherin)
- BCLAF1 (BCL2 associated transcription factor 1)
- NCOR1 (nuclear receptor corepressor 1)
- RPL18 (ribosomal protein L18)
- LOC102724023 (glutamine amidotransferase class 1 domain containing 3B)
- RPL9 (ribosomal protein L9)
- ENO1 (enolase 1)
- RPL32 (ribosomal protein L32)
- TMC5 (transmembrane channel like 5)
- RPS17 (ribosomal protein S17)
- RPL30 (ribosomal protein L30)

Decreased expression (100):
- INTS6 (integrator complex subunit 6)
- CYP3A5 (cytochrome P450 family 3 subfamily A member 5)
- DNAJC15 (DnaJ heat shock protein family (Hsp40) member C15)
- LMO7 (LIM domain 7)
- RNF213 (ring finger protein 213)
- ANXA2 (annexin A2)
- GMDS (GDP-mannose 4,6-dehydratase)
- PLSCR2 (phospholipid scramblase 2)
- HCN1 (hyperpolarization activated cyclic nucleotide gated potassium channel 1)
- ARHGAP26 (Rho GTPase activating protein 26)
- ZSWIM6 (zinc finger SWIM-type containing 6)
- STAT1 (signal transducer and activator of transcription 1)
- STS (steroid sulfatase)
- RIGI (RNA sensor RIG-I)
- EFNB2 (ephrin B2)
- SQSTM1 (sequestosome 1)
- EXT1 (exostosin glycosyltransferase 1)
- NPSR1 (neuropeptide S receptor 1)
- SP100 (SP100 nuclear body protein)
- PRKCA (protein kinase C alpha)
- CTNNA1 (catenin alpha 1)
- VCL (vinculin)
- SMAD3 (SMAD family member 3)
- ANKRD10 (ankyrin repeat domain 10)
- DDX60 (DExD/H-box helicase 60)
- RSAD2 (radical S-adenosyl methionine domain containing 2)
- NABP1 (nucleic acid binding protein 1)
- CATSPERB (catsper channel auxiliary subunit beta)
- POF1B (POF1B actin binding protein)
- AREG (amphiregulin)
- ARHGEF38 (Rho guanine nucleotide exchange factor 38)
- VMP1 (vacuole membrane protein 1)
- ERN1 (endoplasmic reticulum to nucleus signaling 1)
- GCLC (glutamate-cysteine ligase catalytic subunit)
- NFAT5 (nuclear factor of activated T cells 5)
- PARP14 (poly(ADP-ribose) polymerase family member 14)
- NAALADL2 (N-acetylated alpha-linked acidic dipeptidase like 2)
- OAS2 (2'-5'-oligoadenylate synthetase 2)
- DDX60L (DExD/H-box 60 like)
- BTBD9 (BTB domain containing 9)
- ELOF1 (elongation factor 1)
- FNDC3B (fibronectin type III domain containing 3B)
- ERBIN (erbb2 interacting protein)
- IGF1R (insulin like growth factor 1 receptor)
- GULP1 (GULP PTB domain containing engulfment adaptor 1)
- TRIO (trio Rho guanine nucleotide exchange factor)
- MAML2 (mastermind like transcriptional coactivator 2)
- UBAP2 (ubiquitin associated protein 2)
- FBXO39 (F-box protein 39)
- PLSCR1 (phospholipid scramblase 1)
- CHST11 (carbohydrate sulfotransferase 11)
- SYNE2 (spectrin repeat containing nuclear envelope protein 2)
- MX1 (MX dynamin like GTPase 1)
- TSHZ2 (teashirt zinc finger homeobox 2)
- LPP (LIM domain containing preferred translocation partner in lipoma)
- UTRN (utrophin)
- HNRNPA2B1 (heterogeneous nuclear ribonucleoprotein A2/B1)
- PDLIM5 (PDZ and LIM domain 5)
- XAF1 (XIAP associated factor 1)
- SHB (SH2 domain containing adaptor protein B)
- TM4SF19 (transmembrane 4 L six family member 19)
- TOX3 (TOX high mobility group box family member 3)
- AGAP1 (ArfGAP with GTPase domain, ankyrin repeat and PH domain 1)
- LARP4B (La ribonucleoprotein 4B)
- NCOA7 (nuclear receptor coactivator 7)
- TJP1 (tight junction protein 1)
- RAB7A (RAB7A, member RAS oncogene family)
- CEMIP (cell migration inducing hyaluronidase 1)
- MYO1E (myosin IE)
- RAD51B (RAD51 paralog B)
- SDCBP (syndecan binding protein)
- SAMD9 (sterile alpha motif domain containing 9)
- HOMER1 (homer scaffold protein 1)
- MX2 (MX dynamin like GTPase 2)
- SNTB1 (syntrophin beta 1)
- MSI2 (musashi RNA binding protein 2)
- KYNU (kynureninase)
- SAMD12 (sterile alpha motif domain containing 12)
- B3GALT5 (beta-1,3-galactosyltransferase 5)
- LRCH1 (leucine rich repeats and calponin homology domain containing 1)
- DSCAML1 (DS cell adhesion molecule like 1)
- PRELID2 (PRELI domain containing 2)
- NCEH1 (neutral cholesterol ester hydrolase 1)
- SLC16A3 (solute carrier family 16 member 3)
- LAMA4 (laminin subunit alpha 4)
- TNFRSF21 (TNF receptor superfamily member 21)
- VPS37B (VPS37B subunit of ESCRT-I)
- FNIP2 (folliculin interacting protein 2)
- MGAT5 (alpha-1,6-mannosylglycoprotein 6-beta-N-acetylglucosaminyltransferase)
- INPP4B (inositol polyphosphate-4-phosphatase type II B)
- TLE4 (TLE family member 4, transcriptional corepressor)
- DOCK1 (dedicator of cytokinesis 1)
- DIP2B (DIP2 acetate--CoA ligase B (putative))
- RDH10 (retinol dehydrogenase 10)
- ZHX2 (zinc fingers and homeoboxes 2)
- MCU (mitochondrial calcium uniporter)
- FHIT (fragile histidine triad diadenosine triphosphatase)
- ZBTB20 (zinc finger and BTB domain containing 20)
- ZC3HAV1 (zinc finger CCCH-type containing, antiviral 1)
- PPARGC1A (PPARG coactivator 1 alpha)

Set: Dexmedetomidine_COLO 205
Dexmedetomidine perturbation in COLO 205 cell line (Tahoe Therapeutics)
